Organism: Mus musculus
Source: Enrichr library Gene Perturbations from GEO
Set type: genes differentially expressed after knockdown, knockout, mutation or overexpression of the named gene
Resource: http://www.ncbi.nlm.nih.gov/geo/

Up-regulated or higher (371):
Mlf1, Nampt, Gca, Zfp420, Epb41l5, Tyw2, Slc35e3, Abcb7, Mstn, Bnip3, Cep70, Tbx20, Duxbl1, Wdr47, Naa20, Myom1, Pakap, Ddx56, Ppp1r3c, Eef1e1, Stk26, Ier3, Cox6a2, Sorbs2, Popdc3,
Ankrd45, Klhl23, Epb41l4a, Mgst3, Slc49a4, Kif2c, Snora23, Aff2, Rnf13, Tcp11l2, Epha3, Gas2l3, Acsl3, Des, Emp2, Nars2, Zfp438, Mir92-1, Myoz2, Plekha1, Bche, Tsacc, Or8c15, Mme, Mir450b,
Mir450-2, Rrad, Rfc4, Glo1, Tpmt, Vldlr, Hspb8, Mrrf, Mir412, AK129341, Myl7, Yars2, Casp12, Usp51, Elovl4, Rimklb, Ldah, Hspb2, Prep, Lcmt2, Cdkn2d, Pcdhb9, Aimp1, Zfp563, Snora28,
Hk2, Ankrd1, Slc16a1, Tnni2, Stk17b, Mir302b, Ptgfrn, Fas, Cdc6, Tmem218, Mir687, Jph1, Tnc, Extl3, Dgkk, Trim13, Cd44, Slc2a3, Nudt11, Tmem242, Zfp87, Zdhhc2, Apobec2, Pdpn, Mrpl36,
Hbb-bt, Ctnnal1, Lmod2, Prpsap2, Mir376a, C030034I22Rik, Mfsd1, Zfp949, Echs1, Hacd4, Qtrt2, Actr3b, Mir29c, Nudcd1, Aldh1b1, Spryd4, Dnajb3, Mir299a, Faap24, Snora24, Txnl4b, Tmem150a, Kcnip4, Reep4, Srpk3,
Perp, Mier3, Txlnb, 2010204K13Rik, Rasl2-9, Smpx, Bag2, Thap2, Snora33, Trim55, Gadd45b, Acot13, Idh3a, Nemp1, Mir539, Sycp1, Emd, Elovl6, Alg14, Snora73a, Acot1, Micu3, Npy1r, Pdk4, Slc9a7,
Lysmd1, Has2, Bbof1, Fsd2, Cd36, Aldh6a1, Mir215, Csrp3, Zfp105, Clxn, Mybpc3, Spa17, Smim26, Klhl41, Plce1, Tspan2, Gm10400, Snord118, Serpinb6a, Myh6, Gcnt1, Echdc1, Mir302a, Dimt1, Vpreb1a,
Krt19, C3ar1, Mrps31, Enpep, Tex30, Plekha2, Cfi, Mir301b, Cdkl5, Slc25a16, Adss1, Senp8, Mir411, Zfp709, Esrrg, Tmbim4, Ppa2, Sspn, Oxnad1, Hbb-b1, Zfp141, Pak1, Sgcb, Uty, Gm527,
Ube2t, Cap2, Nap1l2, Klhl31, Rnf130, Prnp, Angpt1, Pdgfd, Uchl1, Tnni3, Tram1l1, Upp1, Or6c206, Tnni1, Dsc3, Egln3, Rnf25, Mir300, Mir17hg, Myocd, Rangrf, Zfp418, Phospho2, Sft2d2, Thnsl1,
Mir32, Actn2, Alpk2, Snord73b, Asb12, Glcci1, Poldip2, Dpt, Myl4, Scpep1, Pex1, Gabra4, Ctnna3, Timm21, Cdkal1, Auh, Tmx2, Atg10, Alpk3, Snord16a, Lrrc39, Tmem254, Chpt1, Or8b46, Mir380,
Wdr55, Ipp, Cdk5rap3, Mir30e, Cetn4, Prelid2, Ddx3y, B330016D10Rik, Mrps22, Iqcb1, Timm10, Htra1, Cdh13, Fuom, Ppargc1a, Gch1, Snora69, Sccpdh, Vash2, Prps2, Papss2, Hrc, Lin9, Ttc27, Fabp3,
Smyd1, Ak1, Cthrc1, Ryr2, Snord37, Mblac2, Clcn6, Nans, Pex11a, Nudt15, Arhgef6, Gtf3c2, Mylpf, Apool, H1f2, Art3, Mthfd2l, Zfp983, Fn3krp, Rpp25, Slitrk4, Fdft1, Snora5c, Unc13c, Lclat1,
Pgam2, Mzt1, Nxt2, Agl, C330018D20Rik, Got1, Mettl28, Drc8, Prxl2b, Mir677, Mir495, Snora2b, Amz2, Gm10509, Eif2s3y, Mir145a, Kdm5d, Usp13, Ociad2, Bmp5, Tomm40l, Hectd2, Rnaseh2a, Sod2, Cox17,
Mb, Rad9b, Arhgap19, Snora34, Fam20b, Tbc1d25, Gpat3, Fkbp14, Hsd17b7, Or4k42, Snord14d, Slc2a1, Mab21l2, Cpeb2, Sh3bgr, Tspan7, Slc18b1, Gja5, Spaca1, Mgst1, S100a6, Sc5d, Alg8, Rny1, Ap4m1,
Snora73b, Mrpl46, Rabl2, Fgd4, Calhm5, Nob1, Slc8a1, Cox7a1, Slc25a13, Cdc42ep3, Gm4787, Gtf3c3, Mir19b-1, Stmn4, Naaladl2, Hmgn3, Ccdc43, 3830403N18Rik, Tprkb, Lpl, Cpt1b

Down-regulated or lower (228):
Mir15b, Palmd, Rnase12, H2-L, Cdh5, Snord58b, Cemip2, Tek, Ednrb, S100a16, Cfh, Amt, Gimap6, Ecscr, Clec9a, BC031361, Comp, Gmds, Npvf, Zfp40, Mettl1, Ccdc3, Igfbp5, Fscn1, Fgf7,
Arap3, Ifi27, Sema3a, Mir140, Rps6ka2, Gm3892, Pf4, Phxr4, Igfbp4, Cav1, Gm6642, Slco2a1, Ecm1, Ripply3, Mir379, Pabir2, Thsd1, Inpp5d, 3830408C21Rik, Zfp759, Mirlet7d, Emp1, Rbp7, Ackr5, H2ac6,
Icam2, Plvap, Zfp459, Lrmda, Map3k11, Mirlet7c-1, Lbp, Hcn1, Mir99a, F730021E23Rik, She, Gbp11, Palm, Slc6a6, Gimap5, Fli1, Mest, Prkch, Frem1, Epas1, Cd93, Gbp9, Ca8, Gatm, Ecm2,
Clca2, Nnat, Stab1, Tcf7l1, Pla2g7, Slc24a4, Fam177a, B130024G19Rik, Trav19, Gtf2h3, Plac8, Snrk, Kcnc2, Adgrl4, Sh3rf1, Rtp3, Prl2c3, Pde7b, Tlr4, Olfml3, Cped1, Ostm1, Mir218-1, Lxn, Gm5592,
Rab4b, Tm4sf1, Gbp4, Tgfbr3, Pecam1, Cdkn1c, Ell2, Sall1, Ets2, Cpne2, Gbp8, 6330407A03Rik, Kcnt2, Mir181b-2, Gm4924, Cimap3, Lyn, Zfp69, Plxnc1, Cdh9, Adgrg6, Mir154, Gdap10, Calml4, Tmem256,
Snora41, Dock6, Ctso, D230041D01Rik, Naga, Npr3, Klhl6, Grip1, Tnfrsf18, Tex38, Rasgrp3, Ptger1, Snora20, Gimap1, Pilra, Rgs3, Mir340, Mir19a, Rap2a, Arhgef15, Sox7, Airn, Rasgef1b, Fgd5, B3gnt3,
Emcn, Cfhr4, Il15, Dpp4, Insyn2a, Gm2192, Egfl7, STXBP3A, Gm10551, Mir505, Necap2, Prl2c5, Plxnd1, Rgs4, Flt1, Sncaip, Rhoj, Ly96, Mir126a, Elmo1, Mmrn2, Clca1, Cytl1, Gm3893, Xist,
Trp53i11, Ccdc125, Gm12618, Kdr, Itga6, Slc7a14, Uaca, 4933409K07Rik, Rasa3, Ramacl, Bcl6b, Cnih2, Ebf1, Pcdhb12, Meaf6, Itga8, Prrg1, Hapln1, Ets1, Smagp, Klhl4, Tmem243, Tec, Prr15, Slc22a23,
I830077J02Rik, Gja4, Mall, Snord1b, 2700046A07Rik, Snord85, F830212C03Rik, Plpp3, Aim2, Dock9, Gngt2, Eng, Ca4, Tie1, Tspan18, Primpol, Ctla2a, Alpk1, Prex2, Fabp5, 9530091C08Rik, Stc1, 9430053O09Rik, Anpep, Ctsk,
Tmem100, Cldn11, Pros1

Gene set: IRX5 KO mouse GSE38826 sample 2744
Study: GSE38826
